Set: BRD-K54018158_MLS-0216981_A375_24.0_h_10.0_um
Species: Homo sapiens
Database: Harmonizome dataset LINCS L1000 CMAP Signatures of Differentially Expressed Genes for Small Molecules
Set type: small molecule perturbation
Association: gene-small molecule associations by differential expression of gene following small molecule perturbation
Measurement: gene expression by L1000 assay

Increased expression (54):
- 1060P11.3
- AKR1C1 (aldo-keto reductase family 1 member C1)
- AKR1C2 (aldo-keto reductase family 1 member C2)
- AKR1C3 (aldo-keto reductase family 1 member C3)
- ASNS (asparagine synthetase (glutamine-hydrolyzing))
- CD1E (CD1e molecule)
- CDC42EP3 (CDC42 effector protein 3)
- CEP15 (centrosomal protein 15)
- CHAC1 (ChaC glutathione specific gamma-glutamylcyclotransferase 1)
- CKAP4 (cytoskeleton associated protein 4)
- CLGN (calmegin)
- CLU (clusterin)
- CXCL12 (C-X-C motif chemokine ligand 12)
- CXCL8 (C-X-C motif chemokine ligand 8)
- DDC (dopa decarboxylase)
- DDIT3 (DNA damage inducible transcript 3)
- FAR2 (fatty acyl-CoA reductase 2)
- GCLC (glutamate-cysteine ligase catalytic subunit)
- GCLM (glutamate-cysteine ligase modifier subunit)
- GOT1 (glutamic-oxaloacetic transaminase 1)
- GPX2 (glutathione peroxidase 2)
- GULP1 (GULP PTB domain containing engulfment adaptor 1)
- HMOX1 (heme oxygenase 1)
- IDH2 (isocitrate dehydrogenase (NADP(+)) 2)
- IGFBP4 (insulin like growth factor binding protein 4)
- IL1R2 (interleukin 1 receptor type 2)
- LAMP5 (lysosome associated membrane protein 5)
- LYRM1 (LYR motif containing 1)
- NAMPT (nicotinamide phosphoribosyltransferase)
- NAV3 (neuron navigator 3)
- NEAT1 (nuclear paraspeckle assembly transcript 1)
- NQO1 (NAD(P)H quinone dehydrogenase 1)
- ODC1 (ornithine decarboxylase 1)
- OGT (O-linked N-acetylglucosamine (GlcNAc) transferase)
- PCK2 (phosphoenolpyruvate carboxykinase 2, mitochondrial)
- PI3 (peptidase inhibitor 3)
- PIP (prolactin induced protein)
- PIR (pirin)
- PROM1 (prominin 1)
- PSAT1 (phosphoserine aminotransferase 1)
- PTPRN2 (protein tyrosine phosphatase receptor type N2)
- PYCR1 (pyrroline-5-carboxylate reductase 1)
- S100A9 (S100 calcium binding protein A9)
- S100P (S100 calcium binding protein P)
- SFRP4 (secreted frizzled related protein 4)
- SLC38A1 (solute carrier family 38 member 1)
- SLC7A11 (solute carrier family 7 member 11)
- SQSTM1 (sequestosome 1)
- STEAP1 (STEAP family member 1)
- TRIB3 (tribbles pseudokinase 3)
- TST (thiosulfate sulfurtransferase)
- TXNRD1 (thioredoxin reductase 1)
- VCAM1 (vascular cell adhesion molecule 1)
- WIF1 (Wnt inhibitory factor 1)

Decreased expression (28):
SLC5A3, SOX11, TNS3, LPL, IFI16, VCAN, GBP2, CXCR4, KRT17, TIMP3, OLFM4, RNF167, LIMCH1, CCNB1, TGM2, ARHGEF6, CSGALNACT1, CPA3, CD24, DUOX2, RARRES2, GNAS, FABP7, MOK, EFEMP1,
IGHM, GBP1, SPARC
